BRD-K42500029_-666_A375_6.0_h_10.0_um
Homo sapiens, Harmonizome dataset LINCS L1000 CMAP Signatures of Differentially Expressed Genes for Small Molecules

Set type: small molecule perturbation
Association: gene-small molecule associations by differential expression of gene following small molecule perturbation
Measurement: gene expression by L1000 assay

Increased expression (60):
- 1060P11.3
- AARS1 (alanyl-tRNA synthetase 1)
- ARHGEF2 (Rho/Rac guanine nucleotide exchange factor 2)
- ASNS (asparagine synthetase (glutamine-hydrolyzing))
- ATF3 (activating transcription factor 3)
- ATF4 (activating transcription factor 4)
- CARS1 (cysteinyl-tRNA synthetase 1)
- CBS (cystathionine beta-synthase)
- CD163 (CD163 molecule)
- CD69 (CD69 molecule)
- CDC42EP3 (CDC42 effector protein 3)
- CEBPG (CCAAT enhancer binding protein gamma)
- CHAC1 (ChaC glutathione specific gamma-glutamylcyclotransferase 1)
- CRABP2 (cellular retinoic acid binding protein 2)
- CTH (cystathionine gamma-lyase)
- CYB561 (cytochrome b561)
- DDIT3 (DNA damage inducible transcript 3)
- DDIT4 (DNA damage inducible transcript 4)
- DIPK1A (divergent protein kinase domain 1A)
- FGG (fibrinogen gamma chain)
- GADD45A (growth arrest and DNA damage inducible alpha)
- GADD45B (growth arrest and DNA damage inducible beta)
- GARS1 (glycyl-tRNA synthetase 1)
- GDF15 (growth differentiation factor 15)
- HERPUD1 (homocysteine inducible ER protein with ubiquitin like domain 1)
- HS2ST1 (heparan sulfate 2-O-sulfotransferase 1)
- IFRD1 (interferon related developmental regulator 1)
- IGL (immunoglobulin lambda locus)
- JCHAIN (joining chain of multimeric IgA and IgM)
- KRT23 (keratin 23)
- MARS1 (methionyl-tRNA synthetase 1)
- MYC (MYC proto-oncogene, bHLH transcription factor)
- NUPR1 (nuclear protein 1, transcriptional regulator)
- PCK2 (phosphoenolpyruvate carboxykinase 2, mitochondrial)
- PHGDH (phosphoglycerate dehydrogenase)
- PLCB1 (phospholipase C beta 1)
- PMAIP1 (phorbol-12-myristate-13-acetate-induced protein 1)
- PSAT1 (phosphoserine aminotransferase 1)
- PSPH (phosphoserine phosphatase)
- PYCR1 (pyrroline-5-carboxylate reductase 1)
- RPS6KA2 (ribosomal protein S6 kinase A2)
- SARS1 (seryl-tRNA synthetase 1)
- SCGB2A2 (secretoglobin family 2A member 2)
- SEL1L3 (SEL1L family member 3)
- SH3YL1 (SH3 and SYLF domain containing 1)
- SHMT2 (serine hydroxymethyltransferase 2)
- SIX2 (SIX homeobox 2)
- SLC38A1 (solute carrier family 38 member 1)
- SLC7A1 (solute carrier family 7 member 1)
- SLC7A11 (solute carrier family 7 member 11)
- SORBS2 (sorbin and SH3 domain containing 2)
- STC2 (stanniocalcin 2)
- TRIB3 (tribbles pseudokinase 3)
- TRIM2 (tripartite motif containing 2)
- TSC22D3 (TSC22 domain family member 3)
- VEGFA (vascular endothelial growth factor A)
- WARS1 (tryptophanyl-tRNA synthetase 1)
- XBP1 (X-box binding protein 1)
- XPOT (exportin for tRNA)
- YARS1 (tyrosyl-tRNA synthetase 1)

Decreased expression (35):
AKR1B10, AZU1, BAG3, BHLHE41, CBR3, CD99, CSGALNACT1, CTSG, DEFB1, DNAJA1, ELANE, EPB41L2, FZD7, GATM, GPX3, HMGA2, HMGCS1, HSPA1A, HSPA2, HSPA8, HSPB8, HSPD1, HSPH1, MAFB, MLEC,
MLLT11, OLFM4, PI3, PRTN3, S100A10, S100A7, STC1, TCF4, TENT5A, TFDP1
